Gene list: TAK-901_H4
Species: Homo sapiens
Database: Harmonizome dataset Tahoe Therapeutics Tahoe 100M Perturbation Atlas
Description: TAK-901 perturbation in H4 cell line (Tahoe Therapeutics)
Set type: drug perturbation
Association: gene-drug perturbation associations by differential expression of gene following drug perturbation
Measurement: gene expression by RNA-seq

Increased expression (100):
- GAPDH (glyceraldehyde-3-phosphate dehydrogenase)
- FTL (ferritin light chain)
- MT2A (metallothionein 2A)
- HSP90AB1 (heat shock protein 90 alpha family class B member 1)
- CD44 (CD44 molecule (IN blood group))
- AKAP12 (A-kinase anchoring protein 12)
- HSP90B1 (heat shock protein 90 beta family member 1)
- STC1 (stanniocalcin 1)
- CXCL8 (C-X-C motif chemokine ligand 8)
- ITGA2 (integrin subunit alpha 2)
- B2M (beta-2-microglobulin)
- PLOD2 (procollagen-lysine,2-oxoglutarate 5-dioxygenase 2)
- FTH1 (ferritin heavy chain 1)
- RPS6 (ribosomal protein S6)
- FNDC3B (fibronectin type III domain containing 3B)
- VEGFA (vascular endothelial growth factor A)
- KYNU (kynureninase)
- NDRG1 (N-myc downstream regulated 1)
- ENO1 (enolase 1)
- CALR (calreticulin)
- RACK1 (receptor for activated C kinase 1)
- VIM (vimentin)
- PABPC1 (poly(A) binding protein cytoplasmic 1)
- EEF2 (eukaryotic translation elongation factor 2)
- EIF1 (eukaryotic translation initiation factor 1)
- CANX (calnexin)
- INHBA (inhibin subunit beta A)
- ANXA2 (annexin A2)
- RPS8 (ribosomal protein S8)
- ERRFI1 (ERBB receptor feedback inhibitor 1)
- MYH9 (myosin heavy chain 9)
- HSP90AA1 (heat shock protein 90 alpha family class A member 1)
- PTMA (prothymosin alpha)
- CALD1 (caldesmon 1)
- EXT1 (exostosin glycosyltransferase 1)
- RPS3 (ribosomal protein S3)
- RPL37A (ribosomal protein L37a)
- SLC7A11 (solute carrier family 7 member 11)
- GLIS3 (GLIS family zinc finger 3)
- LOC112694756 (uncharaterized LOC112694756)
- LDHA (lactate dehydrogenase A)
- TXNRD1 (thioredoxin reductase 1)
- P4HA1 (prolyl 4-hydroxylase subunit alpha 1)
- ELL2 (elongation factor for RNA polymerase II 2)
- RPL35A (ribosomal protein L35a)
- NPM1 (nucleophosmin 1)
- RPS13 (ribosomal protein S13)
- RPL11 (ribosomal protein L11)
- MAP1B (microtubule associated protein 1B)
- NAP1L1 (nucleosome assembly protein 1 like 1)
- RPL23 (ribosomal protein L23)
- SMAD3 (SMAD family member 3)
- MYO10 (myosin X)
- RPL28 (ribosomal protein L28)
- HDAC9 (histone deacetylase 9)
- SRRM2 (serine/arginine repetitive matrix 2)
- TXNIP (thioredoxin interacting protein)
- RPL12 (ribosomal protein L12)
- MICAL2 (microtubule associated monooxygenase, calponin and LIM domain containing 2)
- IGFBP3 (insulin like growth factor binding protein 3)
- RPL7 (ribosomal protein L7)
- YBX1 (Y-box binding protein 1)
- PKM (pyruvate kinase M1/2)
- ZSWIM6 (zinc finger SWIM-type containing 6)
- RPL19 (ribosomal protein L19)
- HSPA8 (heat shock protein family A (Hsp70) member 8)
- MAST4 (microtubule associated serine/threonine kinase family member 4)
- RPS12 (ribosomal protein S12)
- PDLIM5 (PDZ and LIM domain 5)
- AKAP9 (A-kinase anchoring protein 9)
- MACF1 (microtubule actin crosslinking factor 1)
- RPLP2 (ribosomal protein lateral stalk subunit P2)
- FAT1 (FAT atypical cadherin 1)
- TFPI (tissue factor pathway inhibitor)
- RPS19 (ribosomal protein S19)
- ASPH (aspartate beta-hydroxylase)
- PDIA6 (protein disulfide isomerase family A member 6)
- JUN (Jun proto-oncogene, AP-1 transcription factor subunit)
- RPL31 (ribosomal protein L31)
- TPI1 (triosephosphate isomerase 1)
- HSPD1 (heat shock protein family D (Hsp60) member 1)
- HYOU1 (hypoxia up-regulated 1)
- CALM1 (calmodulin 1)
- TPT1 (tumor protein, translationally-controlled 1)
- RPS25 (ribosomal protein S25)
- MAP4K4 (mitogen-activated protein kinase kinase kinase kinase 4)
- KTN1 (kinectin 1)
- GPHN (gephyrin)
- BRD2 (bromodomain containing 2)
- TPM3 (tropomyosin 3)
- MSN (moesin)
- HNRNPA1 (heterogeneous nuclear ribonucleoprotein A1)
- ABL2 (ABL proto-oncogene 2, non-receptor tyrosine kinase)
- RPS27A (ribosomal protein S27a)
- GOLGB1 (golgin B1)
- TGFBI (transforming growth factor beta induced)
- RPLP1 (ribosomal protein lateral stalk subunit P1)
- RPLP0 (ribosomal protein lateral stalk subunit P0)
- EIF4G2 (eukaryotic translation initiation factor 4 gamma 2)
- DNAJC5 (DnaJ heat shock protein family (Hsp40) member C5)

Decreased expression (100):
- COL6A3 (collagen type VI alpha 3 chain)
- ZC3HAV1 (zinc finger CCCH-type containing, antiviral 1)
- GRB10 (growth factor receptor bound protein 10)
- FN1 (fibronectin 1)
- PDE4D (phosphodiesterase 4D)
- IGFBP5 (insulin like growth factor binding protein 5)
- SDK1 (sidekick cell adhesion molecule 1)
- IFIT2 (interferon induced protein with tetratricopeptide repeats 2)
- TNFAIP3 (TNF alpha induced protein 3)
- SEMA5A (semaphorin 5A)
- IGF2 (insulin like growth factor 2)
- LOC102724023 (glutamine amidotransferase class 1 domain containing 3B)
- FOSL1 (FOS like 1, AP-1 transcription factor subunit)
- NLGN1 (neuroligin 1)
- DST (dystonin)
- NAV2 (neuron navigator 2)
- DDX60 (DExD/H-box helicase 60)
- TAS2R14 (taste 2 receptor member 14)
- KCNQ5 (potassium voltage-gated channel subfamily Q member 5)
- NAALADL2 (N-acetylated alpha-linked acidic dipeptidase like 2)
- RSAD2 (radical S-adenosyl methionine domain containing 2)
- ZNF804A (zinc finger protein 804A)
- RBMS3 (RNA binding motif single stranded interacting protein 3)
- PSD3 (pleckstrin and Sec7 domain containing 3)
- LOX (lysyl oxidase)
- IQCJ-SCHIP1 (IQCJ-SCHIP1 readthrough)
- FAM20C (FAM20C golgi associated secretory pathway kinase)
- COL5A2 (collagen type V alpha 2 chain)
- TMSB10 (thymosin beta 10)
- TIPARP (TCDD inducible poly(ADP-ribose) polymerase)
- RIGI (RNA sensor RIG-I)
- WARS1 (tryptophanyl-tRNA synthetase 1)
- SOX5 (SRY-box transcription factor 5)
- ARRDC3 (arrestin domain containing 3)
- SBF2 (SET binding factor 2)
- TENT5A (terminal nucleotidyltransferase 5A)
- RPTOR (regulatory associated protein of MTOR complex 1)
- CADM1 (cell adhesion molecule 1)
- RBPJ (recombination signal binding protein for immunoglobulin kappa J region)
- GNAS (GNAS complex locus)
- KLF10 (KLF transcription factor 10)
- SEMA3D (semaphorin 3D)
- PRSS23 (serine protease 23)
- BHLHE40 (basic helix-loop-helix family member e40)
- LYPD6B (LY6/PLAUR domain containing 6B)
- TNS3 (tensin 3)
- TMEM45A (transmembrane protein 45A)
- ADARB1 (adenosine deaminase RNA specific B1)
- SPAG9 (sperm associated antigen 9)
- SMC4 (structural maintenance of chromosomes 4)
- GNB1 (G protein subunit beta 1)
- CENPF (centromere protein F)
- DIAPH3 (diaphanous related formin 3)
- ETS1 (ETS proto-oncogene 1, transcription factor)
- ASPM (assembly factor for spindle microtubules)
- AGAP1 (ArfGAP with GTPase domain, ankyrin repeat and PH domain 1)
- CDH12 (cadherin 12)
- PTCHD4 (patched domain containing 4)
- ANKUB1 (ankyrin repeat and ubiquitin domain containing 1)
- IFIT3 (interferon induced protein with tetratricopeptide repeats 3)
- ACTN4 (actinin alpha 4)
- SYT1 (synaptotagmin 1)
- HERC3 (HECT and RLD domain containing E3 ubiquitin protein ligase 3)
- KCMF1 (potassium channel modulatory factor 1)
- RLF (RLF zinc finger)
- ZBTB20 (zinc finger and BTB domain containing 20)
- ANLN (anillin, actin binding protein)
- AUTS2 (activator of transcription and developmental regulator AUTS2)
- MMP12 (matrix metallopeptidase 12)
- IFIH1 (interferon induced with helicase C domain 1)
- TENM3 (teneurin transmembrane protein 3)
- MDM2 (MDM2 proto-oncogene)
- COL7A1 (collagen type VII alpha 1 chain)
- CENPE (centromere protein E)
- KDM4B (lysine demethylase 4B)
- PIK3C3 (phosphatidylinositol 3-kinase catalytic subunit type 3)
- DHRSX (dehydrogenase/reductase X-linked)
- USP9Y (ubiquitin specific peptidase 9 Y-linked)
- IL1RAPL1 (interleukin 1 receptor accessory protein like 1)
- PTPRD (protein tyrosine phosphatase receptor type D)
- FAF1 (Fas associated factor 1)
- AEBP2 (AE binding protein 2)
- DYRK1A (dual specificity tyrosine phosphorylation regulated kinase 1A)
- WSB1 (WD repeat and SOCS box containing 1)
- NUCKS1 (nuclear casein kinase and cyclin dependent kinase substrate 1)
- KCTD16 (potassium channel tetramerization domain containing 16)
- PLCB4 (phospholipase C beta 4)
- LARS1 (leucyl-tRNA synthetase 1)
- OASL (2'-5'-oligoadenylate synthetase like)
- SLC2A1 (solute carrier family 2 member 1)
- SENP6 (SUMO specific peptidase 6)
- HNRNPD (heterogeneous nuclear ribonucleoprotein D)
- OXR1 (oxidation resistance 1)
- PRR16 (proline rich 16)
- SLC33A1 (solute carrier family 33 member 1)
- ZMAT3 (zinc finger matrin-type 3)
- PDE10A (phosphodiesterase 10A)
- PSMD14 (proteasome 26S subunit, non-ATPase 14)
- CA9 (carbonic anhydrase 9)
- ITGA3 (integrin subunit alpha 3)
